PMPCA
Homo sapiens, Harmonizome dataset LINCS L1000 CMAP CRISPR Knockout Consensus Signatures

peptidase (mitochondrial processing) alpha.  (NCBI Entrez Gene Database, 23203)

Link: https://ncbi.nlm.nih.gov/gene/23203
Set type: gene perturbation
Association: gene-gene associations by differential expression of gene A following perturbation of gene B
Measurement: gene expression by L1000 assay

Increased expression (250):
JCHAIN, ASS1, CD9, TARBP1, IGFBP2, NETO2, PSMD10, SFRP1, FABP1, APOD, PLA2G2A, CEACAM7, SLC26A3, RPS4Y1, PPARG, SLC26A2, OLFM4, IFI44L, SCD, MAOA, ITGA6, CRYBG1, FAR2, CLDN8, PRKAR2B,
UCHL1, TSPAN8, PTN, SIRT3, PLCB1, LCN2, PCK1, PRR7, PCK2, CAMK2N1, ME2, ASNS, CXCL13, DNAJC6, HSD11B2, IGFBP5, ADI1, KRT5, SATB2, DMAC2L, IFIT1, NPTX2, MSRA, GAP43, ETHE1,
SLC2A5, CXCL14, LGALS3BP, MS4A12, IFI44, JAM3, QPRT, ADD3, SYT1, GPA33, MEN1, ACOT7, FHL1, RBM3, NUPR1, BEX4, PYCR1, FAM171A1, CD69, DEFB1, CDH1, SPON1, S100A10, PPP3CA, SINHCAF,
AOC1, PIP5K1B, CCNG1, BZW2, MEIS1, GGH, CLCA4, RUBCNL, BEX1, LGALS4, LRRN3, BID, STMN2, MREG, PROM1, SQOR, SUCLG2, PSAT1, EHF, TP53I3, PTPRO, ANGPT1, DNAJB6, TPD52, ZG16,
APIP, DCTN4, FRZB, GNPTAB, FXYD3, LGALS3, NUSAP1, TSPAN7, IVNS1ABP, ADAM10, NOX1, MAPKAPK5, TMT1A, F12, CLMN, HERC6, G3BP1, PDSS1, PRSS3, MX1, LEFTY1, CES1, NXPE4, PYGB, RARRES1,
NCK1, PPP2R3C, CD58, SVIL, MEP1A, FERMT1, CA4, CD177, ZNF195, RAB4A, MTIF2, TRIM2, ITM2C, ATP10B, S100A6, IFIT5, KRT20, KRT13, CHRDL1, IFI6, SESN1, FABP5, UBE2J1, THYN1, SLC4A4,
RSL24D1, PDCD4, LPXN, SEPTIN6, RGS10, NEBL, XPOT, ATP8A1, FDX1, ST6GAL1, HSP90B2P, CHN2, TOX, GGPS1, ZNF589, MYB, RNF14, H2AC25, CA12, MCTS1, ADAMDEC1, AREG, FCGBP, MAB21L1, MMP1,
CCP110, VSNL1, EIF1AY, CDH17, CD52, IL2RG, CDKN2C, LCP1, MXI1, MACIR, NPY, ABCG2, PEX2, RPIA, TAOK3, MACROH2A2, UGT2B17, GLB1L2, MMP12, ADPRM, HMGA1, TOMM20, ALOX5, RBM34, NGRN,
PCOLCE2, DLK1, ALOX15B, GPX3, CAPG, MAP2K6, ALDH7A1, AP3S1, CEBPG, TFEC, CCNA2, TUBB6, CLCA1, DHRS2, ADK, NHS, ACAT1, DHRS11, PRELID3B, LETMD1, MT1F, TBCB, DEPTOR, SERPINF1, ANKS1B,
DNM1L, OAS1, BAMBI, CETN2, C1QBP, ASAP2, SHC1, BCAT1, UTP14A, LRRC19, SPOCK1, ALDH5A1, SCN3A, GATA2, DIPK1A, RAP2C, TRAM1, OPTN, PIGZ, NUDT4, MT1G, CD38, ATG4A, DHDDS, AQP8

Decreased expression (247):
ZBTB38, SCGB2A2, SCGB1D2, HSPA1A, ANXA10, IER2, ZFP36L1, XIC, PDGFD, ACKR3, DNAJA3, TMEM45A, MKNK2, NOTCH2, PLOD2, TCIM, ZNF160, CLEC2B, PLK2, FZD10, CLU, HAL, CPS1, KRT7, TFPI,
SLC43A3, SCGB2A1, MLPH, KDM3A, PSCA, MBL2, GSTA1, DAPK1, TNFRSF10B, UPK1B, IL32, FGG, COL4A1, MARCKSL1, KYNU, CXCL2, CYP26B1, OPHN1, BST2, CX3CR1, ANO1, MITF, TRIM16, FBXW12, SLC2A6,
MMP2, ESR1, CAV2, NFKBIE, PLS3, JUNB, ENPEP, NUDCD3, CDKN1A, SPP1, EDNRB, BCHE, GATA6, MICAL2, FOXO1, TP53BP2, AURKB, NUP62, EGR1, NXN, INSR, ZNF721, PGF, RPA3, ZNF264,
CFI, NBPF10, MFAP2, NPC1, CARD10, IER5, TNFRSF1A, KCNJ15, CACNA2D2, NFKBIA, PTBP1, PLXNC1, PRR11, TNFAIP2, CD55, MMP11, TXLNA, NNMT, DMD, THBD, GNG11, FGB, PSMD11, GBP2, RFNG,
SCD5, PSMD2, EIF3B, HNRNPA1, ST3GAL1, ENPP1, SAT1, HEY2, ZNF430, SEMA4C, TSPAN12, NOTCH2NLA, CLDN10, RAB14, LRP4, RNPS1, PRRC2C, HAUS2, MTF2, GSTM3, TM4SF4, AP3D1, SEC16A, ITPKB, SOX17,
PHACTR2, EPHX1, TBL1X, AHCYL1, MEF2C, HOXC6, FNDC3B, NR1D2, TLR4, HYOU1, TGFBI, GJA1, CRIP1, CRLF1, ZHX2, MSX1, WIPI2, SOX9, PTPRE, PLCXD1, ISYNA1, CD14, WWC2, ADGRG2, RHOB,
CEL, RBMS1, HLA-DRB1, BAG3, PFKFB3, CGA, CALML5, GTSE1, PXDC1, CDR2L, UBR4, SPART, IGF2R, AZGP1, RAP1GAP, PACSIN3, MNAT1, HSPB8, FKBP14, GULP1, SIK1, KCNE4, CXCL8, PPT1, ZNF512B,
BRD4, ADAMTSL3, SFTPB, SKAP2, CYRIA, DOCK9, SLC25A13, PLIN2, INSL3, MAP2K7, KRT17, CIAPIN1, TMEM260, ADGRF5, TSC22D2, FSTL1, LRPAP1, NARF, ZNF611, TUBA4A, TNFSF10, DYNC1LI2, GNS, HMGN3, BBX,
LBH, MYRF, TAOK1, NIT1, HSPA5, PLXNB2, RIN2, EPHA2, FSCN1, BCL3, SMARCD3, TDO2, TMPRSS4, CDC34, IPO9, PTGIS, CBX1, BNC2, NFATC1, WSB1, SLC29A1, HELLS, GBP1, CREG1, EPB41L2,
ABHD6, AMOTL2, FCHO1, VGLL4, CRK, APOC1, PLEKHJ1, ADAMTS5, HNRNPD, HNMT, FARP1, H2AX, POGLUT2, MEST, GUSB, EHD1, JCAD, BGN, MUC5AC, JMJD6, RGS3, CYP1A2
